Set: CPC012 HA1E 6H-BRD-K01614657-10.0
Species: Homo sapiens
Database: Enrichr library LINCS L1000 Chem Pert
Set type: genes differentially expressed after treatment with a drug or compound
Resource: https://clue.io/

Up-regulated or higher (160):
ADAMTS7, ADCYAP1, AFF1, AGL, AGO2, AMDHD2, AP2S1, AQP1, ARHGAP33, ARHGAP35, ARID5B, ARL6IP1, ARSD, ATP2C1, ATP5F1D, ATP6V0A2, ATXN2L, BARX1, BATF, C5, CA4, CACNG4, CACNG5, CALU, CAST,
CCDC15, CCL25, CCND2, CCR9, CD44, CEP104, CEP76, CFH, CLDN7, CLIP1, CLN8, CMAS, CPD, CTF1, CXCL2, DDX28, DICER1, DNAH6, DNMT1, DPM2, DSG2, DYRK2, ECD, EI24, EMC7,
EN1, EPHA3, EPHX2, ERC2, ETF1, FBXL12, FERMT2, FOXC2, GFUS, GOLGA2, GPR107, GPR22, GTF2H2B, HAVCR1, HDAC6, HEMK1, HNF4G, HSP90B1, HUNK, ITGA2B, JAKMIP2, KAT8, KCNA2, KCND3, KIF18B,
KLHL9, LAP3, LSM14A, MARS1, MNAT1, NABP1, NOS3, NOTCH1, NOX4, NPAS2, NPEPL1, NPTN, NPTX1, NQO2, NR0B1, NR0B2, NR3C1, PAX4, PBX1, PHKB, PKLR, PLCE1, PLP1, PLS3, PLSCR2,
PLSCR4, PLVAP, PLXDC1, PLXNA1, PLXNB1, PMEPA1, PODXL, POLR3F, POP5, PPP1CA, PPP1R14B, PRPF18, PRX, PSMB5, PTK2B, PTMA, RAD50, REEP4, RFPL2, RFX1, RGS5, RIMS2, RNASEH2A, RPA1, RPL18,
RPL31, RREB1, SERPINB13, SERPINB3, SFRP1, SIGLEC8, SIKE1, SLC19A4P, SLC22A1, SLC29A1, SLC30A10, SLC38A6, SLC38A7, SLC3A2, SMYD3, SOD2, SPINK2, SPN, SPPL2B, SQLE, SRC, SRGN, SRPK3, SSTR3, SYNRG,
SYTL2, TAF1A, TAF4, TBC1D1, UBE2C, UBQLN2, UCP3, UTP14A, WASHC3, ZNF10

Down-regulated or lower (98):
- ABCG1 (ATP binding cassette subfamily G member 1)
- ADA (adenosine deaminase)
- ADCY2 (adenylate cyclase 2)
- ADD3 (adducin 3)
- ADO (2-aminoethanethiol dioxygenase)
- AFM (afamin)
- AICDA (activation induced cytidine deaminase)
- AIMP2 (aminoacyl tRNA synthetase complex interacting multifunctional protein 2)
- AKR1C1 (aldo-keto reductase family 1 member C1)
- ANXA10 (annexin A10)
- ANXA11 (annexin A11)
- AP3D1 (adaptor related protein complex 3 subunit delta 1)
- APPBP2 (amyloid beta precursor protein binding protein 2)
- APRT (adenine phosphoribosyltransferase)
- ARHGAP25 (Rho GTPase activating protein 25)
- ARL3 (ARF like GTPase 3)
- ASGR1 (asialoglycoprotein receptor 1)
- ATAT1 (alpha tubulin acetyltransferase 1)
- ATF6 (activating transcription factor 6)
- ATXN7L1 (ataxin 7 like 1)
- BABAM2 (BRISC and BRCA1 A complex member 2)
- BBIP1 (BBSome interacting protein 1)
- BBS4 (Bardet-Biedl syndrome 4)
- BGN (biglycan)
- BLOC1S1 (biogenesis of lysosomal organelles complex 1 subunit 1)
- BUB1 (BUB1 mitotic checkpoint serine/threonine kinase)
- CACNB1 (calcium voltage-gated channel auxiliary subunit beta 1)
- CALM3 (calmodulin 3)
- CCDC85B (coiled-coil domain containing 85B)
- CCL18 (C-C motif chemokine ligand 18)
- CD86 (CD86 molecule)
- CD8B (CD8 subunit beta)
- CEBPB (CCAAT enhancer binding protein beta)
- CHD4 (chromodomain helicase DNA binding protein 4)
- CHEK2 (checkpoint kinase 2)
- CHN2 (chimerin 2)
- COL1A1 (collagen type I alpha 1 chain)
- COL5A1 (collagen type V alpha 1 chain)
- COMT (catechol-O-methyltransferase)
- COPB2 (coat protein complex I subunit beta 2)
- CPNE6 (copine 6)
- CPS1 (carbamoyl-phosphate synthase 1)
- CPS1-IT1 (CPS1 intronic transcript 1)
- CPSF1 (cleavage and polyadenylation specific factor 1)
- CRB1 (crumbs cell polarity complex component 1)
- CRYZ (crystallin zeta)
- CSH1 (chorionic somatomammotropin hormone 1)
- CUL4A (cullin 4A)
- CXCR3 (C-X-C motif chemokine receptor 3)
- CYBB (cytochrome b-245 beta chain)
- CYP1A1 (cytochrome P450 family 1 subfamily A member 1)
- CYP2A7 (cytochrome P450 family 2 subfamily A member 7)
- CYTL1 (cytokine like 1)
- DDR1 (discoidin domain receptor tyrosine kinase 1)
- DDX3X (DEAD-box helicase 3 X-linked)
- DEPDC5 (DEP domain containing 5, GATOR1 subcomplex subunit)
- DHRS9 (dehydrogenase/reductase 9)
- DLK2 (delta like non-canonical Notch ligand 2)
- DRAM1 (DNA damage regulated autophagy modulator 1)
- DRAP1 (DR1 associated protein 1)
- DYNLL1 (dynein light chain LC8-type 1)
- EGOT (eosinophil granule ontogeny transcript)
- ELK1 (ETS transcription factor ELK1)
- ETV5 (ETS variant transcription factor 5)
- EVA1B (eva-1 homolog B)
- FBXW4P1 (F-box and WD repeat domain containing 4 pseudogene 1)
- FXR1 (FMR1 autosomal homolog 1)
- GAPDH (glyceraldehyde-3-phosphate dehydrogenase)
- GATA3 (GATA binding protein 3)
- GCNT3 (glucosaminyl (N-acetyl) transferase 3, mucin type)
- GFOD1 (Gfo/Idh/MocA-like oxidoreductase domain containing 1)
- GGA1 (golgi associated, gamma adaptin ear containing, ARF binding protein 1)
- GRM1 (glutamate metabotropic receptor 1)
- GYG2 (glycogenin 2)
- H2BC8 (H2B clustered histone 8)
- HADHA (hydroxyacyl-CoA dehydrogenase trifunctional multienzyme complex subunit alpha)
- HADHB (hydroxyacyl-CoA dehydrogenase trifunctional multienzyme complex subunit beta)
- HLA-DRB6 (major histocompatibility complex, class II, DR beta 6 (pseudogene))
- KDSR (3-ketodihydrosphingosine reductase)
- LYRM1 (LYR motif containing 1)
- MAPKAPK2 (MAPK activated protein kinase 2)
- NGRN (neugrin, neurite outgrowth associated)
- NUS1P3 (NUS1 pseudogene 3)
- OPLAH (5-oxoprolinase, ATP-hydrolysing)
- PIK3R4 (phosphoinositide-3-kinase regulatory subunit 4)
- PPP1R17 (protein phosphatase 1 regulatory subunit 17)
- RALGDS (ral guanine nucleotide dissociation stimulator)
- RECK (reversion inducing cysteine rich protein with kazal motifs)
- REX1BD (required for excision 1-B domain containing)
- RNMT (RNA guanine-7 methyltransferase)
- RSU1 (Ras suppressor protein 1)
- SPR (sepiapterin reductase)
- STAT3 (signal transducer and activator of transcription 3)
- STAT5B (signal transducer and activator of transcription 5B)
- STK10 (serine/threonine kinase 10)
- STK25 (serine/threonine kinase 25)
- TOP2A (DNA topoisomerase II alpha)
- ZNF274 (zinc finger protein 274)
